Gene list: Genes Down-Regulated In Cortex Of HdhQ175 Mice GSE89505
Species: Mus musculus
Database: Enrichr library HDSigDB Mouse 2021
Study: GSE89505
Set type: gene signatures collected for Huntington's disease research
Resource: https://www.hdinhd.org/

Genes (891):
Abcc12, Abi3bp, Ackr2, Acrbp, Acta1, Acvr1c, Adam1b, Adam33, Adam8, Adamts13, Adgrd1, Adgrf2, Adgrf4, Adgrg6, Adora2a, Adra2b, Adrb3, Ager, Agmat, Agt, Aifm3, Ak8, Akap14, Aldoc, Alkal2,
Allc, Alox12b, Alpk3, Amh, Ankk1, Ankrd22, Ankrd33b, Ankrd53, Ankrd63, Ano2, Ano3, Anxa10, Aoah, Aoc2, Ap1g2, Apoc3, Apol6, Apold1, Aqp7, Arc, Arg2, Arhgap10, Arhgef39, Arid3b, Arid3c,
Arl4d, Arpp19, Arpp21, Arr3, Arsi, Asb11, Asb9, Asic3, Asprv1, Atp2b2, Atp6v1c2, Atraid, Avil, Avp, Avpr2, B3gnt8, B4galnt3, Baiap2, Baiap2l2, Bambi, Batf3, Baz1a, Bcl2l15, Bhlhe40, Bhmt1b,
Bhmt2, Bmp1, Bnipl, Bsph1, Bspry, Btbd16, Btg2, C1ql2, C1qtnf9, C2cd4c, C4b, Cables1, Cabp1, Cabp4, Cabp7, Cabyr, Cacng1, Camk1g, Camk2a, Camk2n1, Camk4, Camkk1, Camkk2, Cartpt, Catsperz,
Cbr3, Ccdc134, Ccdc183, Ccdc188, Ccdc3, Ccer1, Cckbr, Ccl25, Ccn1, Ccn2, Ccn4, Ccr6, Cd160, Cd164l2, Cd4, Cd6, Cd7, Cd72, Cdc25b, Cdcp1, Cdh24, Cdk3, Cdkn1a, Cebpa, Cenpa,
Cenpw, Cfap100, Cfap300, Cfap74, Cfp, Cgas, Chat, Chn1, Chrdl2, Chrm3, Chrm4, Chrna5, Chrna6, Chrnb3, Chst4, Ciart, Ciita, Cimap1a, Cish, Cited1, Cited4, Clcf1, Clcn1, Cldn15, Cldn22,
Cldn3, Clec11a, Clec12a, Clec18a, Clspn, Cnga2, Coch, Col15a1, Col20a1, Col24a1, Col6a1, Col6a5, Cox6a2, Cpa4, Cplx2, Cplx3, Cpn1, Cpne5, Cpne9, Cpt1b, Crh, Crhbp, Crip2, Crip3, Crybg2,
Cth, Ctla4, Cxcl14, Cyp11a1, Cyp27b1, Cyp8b1, Dbp, Dcdc2c, Ddit4, Ddit4l, Ddn, Defb1, Derl3, Dgat2l6, Dgkz, Dio2, Dio3, Dlec1, Dlx6, Dmc1, Dmkn, Dmp1, Dmpk, Dnaaf1, Dnah1,
Dnajc21, Dnase1l2, Dnhd1, Dok3, Dram1, Drc11l, Drc5, Drd1, Drd2, Drd3, Drd4, Drd5, Dusp1, Dusp13, Dusp14, Dusp2, Dusp4, Dusp5, Dusp6, Ecel1, Efcab6, Efhd2, Egr1, Egr2, Egr3,
Enc1, Endou, Epgn, Epha10, Epha8, Epop, Epor, Epyc, Erfe, Ermap, Espnl, Esrrb, Esyt3, Etnk2, Etnppl, Eva1a, Evc, Evc2, F3, Fa2h, Fabp4, Fam107a, Fam163a, Fam186a, Fam186b,
Fam43a, Fam78a, Fate1, Fbxw7, Fcrla, Ffar3, Fgf16, Fgf17, Fgf3, Fggy, Fhad1, Fibcd1, Fkbp5, Fmo2, Fndc8, Fos, Fosl2, Fpr1, Frmd6, Fst, Fstl4, Fut2b, Fut7, Fxyd3, Fxyd5,
Gabrd, Galnt15, Galr2, Gas2l2, Gbx1, Gch1, Gcnt4, Gdnf, Gdpd3, Gdpd5, Gem, Gfra2, Gfy, Gipc2, Gjb6, Glp2r, Glra1, Glt8d2, Glul, Gng7, Gnrh1, Golm1, Gp1ba, Gp1bb, Gpat2,
Gpd1, Gpr139, Gpr153, Gpr3, Gpr6, Gpr83, Gpr88, Gprin3, Gpt, Gpx6, Grap2, Grid2ip, Grifin, Grk1, Grm2, Grm3, Grm4, Gsg1l, Gsta13, Gstm2, Guca1b, Gucy1a1, Gucy2c, Gxylt2, Hapln1,
Hbegf, Heph, Herc6, Hes3, Hif3a, Hipk4, Hjv, Hlf, Homer1, Hpn, Hrh3, Hrk, Hs3st3a1, Hsd17b14, Hsh2d, Hspa1b, Hspb1, Htr1b, Htr1d, Htr2a, Htr3a, Htr4, Htr6, Htra1, Htra4,
Htt, Id4, Ido1, Ido2, Ier2, Ier5l, Igfbp4, Igfn1, Ighg1, Ighm, Igsf9b, Ihh, Ikzf3, Il20ra, Il22ra1, Il2rb, Il33, Il36g, Impg1, Inf2, Inhba, Inka2, Inmt, Insig1, Insl5,
Insl6, Ints7, Ip6k3, Iqcm, Ism1, Itga10, Itga11, Itga9, Itgal, Itih3, Itpka, Jaml, Jdp2, Jsrp1, Junb, Kalrn, Kash5, Kcna1, Kcna5, Kcnc3, Kcnh3, Kcnh4, Kcnh5, Kcnip2, Kcnj5,
Kcnk13, Kcnk4, Kcnk5, Kctd1, Kctd16, Kera, Kif17, Kif23, Kirrel2, Klf10, Klf2, Klf4, Klhdc7a, Klhl40, Knstrn, Krt17, Krt222, Krt73, Krt80, Krt9, Krtcap3, Lamp5, Lat, Lcat, Ldhd,
Lenep, Lgals6, Lgals7, Lgi4, Lif, Lingo1, Lingo3, Lipg, Lmo1, Lpar2, Lpl, Lratd1, Lratd2, Lrg1, Lrrc10b, Lrrc26, Lrrc32, Lrrc74b, Lrtm1, Lsm7, Lsp1, Ltbp2, Ly6d, Ly6g5b, Lynx1,
Lyrm7, Lyzl4, Lzts3, Mafa, Majin, Mal, Malat1, Mall, Mansc4, Map3k14, Map3k6, Mapk12, Mapk4, Mas1, Masp2, Mast3, Matn2, Matn3, Mc3r, Mc4r, Mchr1, Mdfic2, Megf11, Mei1, Melk,
Meltf, Mertk, Metrnl, Mettl17, Mfge8, Mgp, Mhrt, Mir155hg, Misp, Mmel1, Mmp17, Mmp21, Mobp, Mocos, Mpl, Mpz, Mpzl2, Mroh5, Mroh8, Msantd1, Mslnl, Muc2, Muc3a, Mxd3, Mxra7,
Mybl2, Mybpc3, Myh1, Myh2, Myh4, Myh6, Myh7, Myh7b, Myl4, Mylk3, Myo15b, Myo1a, Myo3b, Myo5c, Myo7b, Myod1, Myot, Nat8l, Nbl1, Ndrg2, Necab2, Net1, Neu2, Nexn, Ngef,
Ngfr, Nhlrc4, Niban3, Nkd2, Nkx3-1, Nlrc3, Nlrp6, Nmb, Nmrk2, Nod2, Nos1ap, Noxred1, Npas4, Npc1l1, Nphs1, Npl, Nppc, Npsr1, Nptx2, Nptxr, Npy, Npy2r, Nr1d1, Nr4a1, Nr4a3,
Nrep, Nrn1l, Nrtn, Ntng2, Ntrk1, Nupr1, Nxph3, Obscn, Odad3, Odf4, Oprd1, Oprk1, Oscar, Otof, Otop2, Ovgp1, Oxgr1, Oxt, P2rx3, P2ry4, Pamr1, Pappa, Patl2, Pcare, Pck1,
Pcp4, Pcp4l1, Pcsk9, Pde10a, Pde6g, Pde7b, Pdia5, Pdp1, Pdyn, Pdzd2, Penk, Per1, Per2, Per3, Perm1, Pgam2, Pglyrp1, Phex, Phf21b, Phox2a, Pif1, Pim1, Pip5kl1, Pitpnm2, Piwil2,
Pkhd1, Pkhd1l1, Pkp1, Pla2g3, Pla2g4c, Plch2, Plekha2, Plekha4, Plekhg4, Plekhn1, Plet1, Plg, Plin1, Plk1, Plk5, Plpp3, Pmch, Pmepa1, Pmp2, Pnmt, Pnpla1, Podn, Poln, Pop5, Popdc2,
Ppp1r14d, Ppp1r16b, Ppp1r1a, Ppp1r1b, Ppp4r4, Pradc1, Prickle3, Prlhr, Prodh, Proser2, Prr15l, Prss22, Prss23, Prss33, Prss41, Prss53, Prx, Psors1c2, Pstpip2, Ptch2, Ptges3l, Ptgis, Ptgs2, Pthlh, Ptk6,
Ptpn7, Pttg1ip2, Qrfpr, Rab25, Ramp3, Rasd1, Rasd2, Rasgrf2, Rasgrp2, Rasl10a, Rasl11a, Rassf7, Rbm20, Rcvrn, Rec8, Retn, Rfc5, Rflnb, Rgs11, Rgs16, Rgs20, Rgs4, Rgs8, Rgs9, Rhbdl3,
Rhcg, Rho, Rilpl1, Rin1, Rnf207, Rnf39, Robo3, Ror1, Rph3a, Rpl3l, Rps6ka2, Rreb1, Rsph10b, Rspo1, Rtl1, Rtn4r, Rtp1, Ryr1, S100a3, S100a7a, S1pr1, Saa2, Sack1a, Sack1d, Samd3,
Sap25, Satl1, Saxo1, Sbk3, Scn10a, Scn4b, Scnn1g, Scrt2, Scube1, Scx, Sdcbp2, Sdf2l1, Sdk2, Sdr9c7, Sds, Sebox, Sec14l1, Sec14l3, Selenov, Sema3f, Sema4a, Sema7a, Septin5, Serpina9, Sertad1,
Sfn, Sftpc, Sgca, Sgk1, Sh3bp1, Sh3rf2, Shcbp1l, Shh, Shkbp1, Sik1, Sipa1l1, Sla2, Slc10a4, Slc13a5, Slc15a1, Slc17a9, Slc1a2, Slc23a3, Slc24a2, Slc24a4, Slc26a5, Slc27a3, Slc27a5, Slc28a1, Slc30a2,
Slc34a1, Slc35d3, Slc38a8, Slc39a2, Slc39a5, Slc43a1, Slc4a11, Slc4a4, Slc5a7, Slc6a16, Slc9a3, Slc9a4, Slc9a5, Slco2a1, Smim3, Snai3, Sntb2, Socs3, Sohlh1, Sorcs3, Sowahb, Spa17, Spag5, Spata19, Spata21,
Spata2l, Spata3, Spem1, Spink5, Spink8, Spmap2, Spocd1, Sprr1a, Spx, Srpx, Ssc5d, Sstr5, St8sia2, Stab2, Stac, Stac3, Stap2, Stard8, Stc1, Stk32b, Strip2, Sult1a1, Susd2, Sv2c, Syce1l,
Sycp2, Syndig1l, Syne4, Syngr4, Synpo, Syt12, Syt2, Sytl1, Tac1, Tafa1, Tamalin, Tbc1d2, Tbc1d4, Tcap, Tcf7, Tectb, Tesc, Tgfbr3l, Tgm4, Them6, Thpo, Thrsp, Timp4, Tiparp, Tlcd3a,
Tm6sf2, Tmc4, Tmem114, Tmem200b, Tmem236, Tmem40, Tmem52, Tmprss6, Tmprss9, Tnfrsf10b, Tnfrsf25, Tnfrsf4, Tnfrsf8, Tnfsf13, Tnn, Tnnc1, Tnni2, Tnni3, Tpo, Trabd2b, Traip, Trank1, Trarg1, Trat1, Trh,
Trib1, Trib3, Trim40, Trim54, Trim72, Trpc6, Trpv1, Tsc22d3, Tspan11, Tspear, Ttll11, Ttll13, Ttll3, Ttpa, Tyro3, Ubap1l, Unc13c, Unc13d, Upb1, Upk1a, Ush1c, Vamp1, Vdr, Vip, Vrtn,
Vtcn1, Vwa7, Wfikkn1, Wfs1, Wipf3, Wnk4, Wnt10b, Wnt4, Wnt8b, Xdh, Yjefn3, Zbtb16, Zfpm1, Zglp1, Zmynd8, Zp1
